LJP005 MCF10A 3H-PD-0325901-0.12
Homo sapiens, Enrichr library LINCS L1000 Chem Pert

Set type: genes differentially expressed after treatment with a drug or compound
Resource: https://clue.io/

Up-regulated or higher (35):
- AGT (angiotensinogen)
- ARMCX6 (armadillo repeat containing X-linked 6)
- ASPM (assembly factor for spindle microtubules)
- ASS1 (argininosuccinate synthase 1)
- ATP1B1 (ATPase Na+/K+ transporting subunit beta 1)
- BCHE (butyrylcholinesterase)
- CA12 (carbonic anhydrase 12)
- DNAJB2 (DnaJ heat shock protein family (Hsp40) member B2)
- ENO1 (enolase 1)
- FGFR3 (fibroblast growth factor receptor 3)
- FOLR1 (folate receptor alpha)
- GLUL (glutamate-ammonia ligase)
- HDAC6 (histone deacetylase 6)
- ID2 (inhibitor of DNA binding 2)
- ID3 (inhibitor of DNA binding 3)
- KCNN2 (potassium calcium-activated channel subfamily N member 2)
- KIF14 (kinesin family member 14)
- KRT16 (keratin 16)
- KRT17 (keratin 17)
- LRRN3 (leucine rich repeat neuronal 3)
- NREP (neuronal regeneration related protein)
- NXT2 (nuclear transport factor 2 like export factor 2)
- PDLIM1 (PDZ and LIM domain 1)
- RETREG1 (reticulophagy regulator 1)
- RGS2 (regulator of G protein signaling 2)
- S100A8 (S100 calcium binding protein A8)
- S100A9 (S100 calcium binding protein A9)
- SELENOP (selenoprotein P)
- SLC1A3 (solute carrier family 1 member 3)
- SLC2A1 (solute carrier family 2 member 1)
- SNCAIP (synuclein alpha interacting protein)
- ST7 (suppression of tumorigenicity 7)
- TCF4 (transcription factor 4)
- TLE1 (TLE family member 1, transcriptional corepressor)
- TSC22D3 (TSC22 domain family member 3)

Down-regulated or lower (85):
- ALDH1A3 (aldehyde dehydrogenase 1 family member A3)
- ANPEP (alanyl aminopeptidase, membrane)
- AREG (amphiregulin)
- ARL4C (ARF like GTPase 4C)
- CCN1 (cellular communication network factor 1)
- CCND1 (cyclin D1)
- CD24 (CD24 molecule)
- CEACAM6 (CEA cell adhesion molecule 6)
- CH25H (cholesterol 25-hydroxylase)
- CLC (Charcot-Leyden crystal galectin)
- COL14A1 (collagen type XIV alpha 1 chain)
- COL4A3 (collagen type IV alpha 3 chain)
- CRISP3 (cysteine rich secretory protein 3)
- CSNK1E (casein kinase 1 epsilon)
- CYP1B1 (cytochrome P450 family 1 subfamily B member 1)
- DCBLD2 (discoidin, CUB and LCCL domain containing 2)
- DCN (decorin)
- DUSP4 (dual specificity phosphatase 4)
- DUSP5 (dual specificity phosphatase 5)
- DUSP6 (dual specificity phosphatase 6)
- EGR1 (early growth response 1)
- EGR2 (early growth response 2)
- EGR3 (early growth response 3)
- EMP1 (epithelial membrane protein 1)
- EPCAM (epithelial cell adhesion molecule)
- EREG (epiregulin)
- FHL2 (four and a half LIM domains 2)
- FLRT2 (fibronectin leucine rich transmembrane protein 2)
- FOSL1 (FOS like 1, AP-1 transcription factor subunit)
- FUT8 (fucosyltransferase 8)
- GALNT6 (polypeptide N-acetylgalactosaminyltransferase 6)
- GLIPR1 (GLI pathogenesis related 1)
- GPX3 (glutathione peroxidase 3)
- GREM1 (gremlin 1, DAN family BMP antagonist)
- HBEGF (heparin binding EGF like growth factor)
- HMGA2 (high mobility group AT-hook 2)
- IER3 (immediate early response 3)
- ITGB1BP1 (integrin subunit beta 1 binding protein 1)
- ITGBL1 (integrin subunit beta like 1)
- KCNJ15 (potassium inwardly rectifying channel subfamily J member 15)
- KCTD12 (potassium channel tetramerization domain containing 12)
- LCN2 (lipocalin 2)
- LIF (LIF interleukin 6 family cytokine)
- MAFF (MAF bZIP transcription factor F)
- MYC (MYC proto-oncogene, bHLH transcription factor)
- NAV3 (neuron navigator 3)
- NT5E (5'-nucleotidase ecto)
- OLFM4 (olfactomedin 4)
- OSBPL10 (oxysterol binding protein like 10)
- P2RX5 (purinergic receptor P2X 5)
- PDP1 (pyruvate dehydrogenase phosphatase catalytic subunit 1)
- PHLDA1 (pleckstrin homology like domain family A member 1)
- PHLDA2 (pleckstrin homology like domain family A member 2)
- PLAT (plasminogen activator, tissue type)
- PRG2 (proteoglycan 2, pro eosinophil major basic protein)
- PTPRN2 (protein tyrosine phosphatase receptor type N2)
- RGS5 (regulator of G protein signaling 5)
- RNF128 (ring finger protein 128)
- RPIA (ribose 5-phosphate isomerase A)
- S100P (S100 calcium binding protein P)
- SERPINB1 (serpin family B member 1)
- SLC20A1 (solute carrier family 20 member 1)
- SMURF2 (SMAD specific E3 ubiquitin protein ligase 2)
- SOX9 (SRY-box transcription factor 9)
- SPAG4 (sperm associated antigen 4)
- SPRED2 (sprouty related EVH1 domain containing 2)
- SPRY2 (sprouty RTK signaling antagonist 2)
- ST3GAL5 (ST3 beta-galactoside alpha-2,3-sialyltransferase 5)
- STX1A (syntaxin 1A)
- SYNJ2 (synaptojanin 2)
- TACSTD2 (tumor associated calcium signal transducer 2)
- TCN1 (transcobalamin 1)
- TFF1 (trefoil factor 1)
- TFF3 (trefoil factor 3)
- TFPI2 (tissue factor pathway inhibitor 2)
- TGFA (transforming growth factor alpha)
- TGFBR2 (transforming growth factor beta receptor 2)
- THBS1 (thrombospondin 1)
- TM4SF1 (transmembrane 4 L six family member 1)
- TSC22D2 (TSC22 domain family member 2)
- TSPYL5 (TSPY like 5)
- TUBB6 (tubulin beta 6 class V)
- VIM (vimentin)
- WWTR1 (WW domain containing transcription regulator 1)
- ZFP36L1 (ZFP36 like 1 zinc finger CCCH-type)
